Gene set: BRD-K75997540
Species: Homo sapiens
Database: Harmonizome dataset LINCS L1000 CMAP Chemical Perturbation Consensus Signatures
Set type: small molecule perturbation
Association: gene-small molecule associations by differential expression of gene following small molecule perturbation
Measurement: gene expression by L1000 assay

Increased expression (75):
- CASP2 (caspase 2)
- MN1 (MN1 proto-oncogene, transcriptional regulator)
- DRAM1 (DNA damage regulated autophagy modulator 1)
- IFITM3 (interferon induced transmembrane protein 3)
- GLUD1 (glutamate dehydrogenase 1)
- NFATC3 (nuclear factor of activated T cells 3)
- FDPS (farnesyl diphosphate synthase)
- KCNK2 (potassium two pore domain channel subfamily K member 2)
- SPRED2 (sprouty related EVH1 domain containing 2)
- DHCR24 (24-dehydrocholesterol reductase)
- IFITM2 (interferon induced transmembrane protein 2)
- MVK (mevalonate kinase)
- INSIG2 (insulin induced gene 2)
- MSMO1 (methylsterol monooxygenase 1)
- KIT (KIT proto-oncogene, receptor tyrosine kinase)
- FCER2 (Fc epsilon receptor II)
- ACAT2 (acetyl-CoA acetyltransferase 2)
- MVD (mevalonate diphosphate decarboxylase)
- GIGYF2 (GRB10 interacting GYF protein 2)
- ZNF750 (zinc finger protein 750)
- TIMP1 (TIMP metallopeptidase inhibitor 1)
- GLUD2 (glutamate dehydrogenase 2)
- RAPSN (receptor associated protein of the synapse)
- TCF7L2 (transcription factor 7 like 2)
- INSIG1 (insulin induced gene 1)
- SERPINF2 (serpin family F member 2)
- IL22RA1 (interleukin 22 receptor subunit alpha 1)
- UBE3B (ubiquitin protein ligase E3B)
- GPBP1L1 (GC-rich promoter binding protein 1 like 1)
- BLNK (B cell linker)
- NSDHL (NAD(P) dependent 3-beta-hydroxysteroid dehydrogenase NSDHL)
- CST6 (cystatin E/M)
- XRCC5 (X-ray repair cross complementing 5)
- RAB8A (RAB8A, member RAS oncogene family)
- KANSL3 (KAT8 regulatory NSL complex subunit 3)
- ITGA2 (integrin subunit alpha 2)
- COBLL1 (cordon-bleu WH2 repeat protein like 1)
- GLB1 (galactosidase beta 1)
- SC5D (sterol-C5-desaturase)
- ALDOB (aldolase, fructose-bisphosphate B)
- ELOVL1 (ELOVL fatty acid elongase 1)
- RAC2 (Rac family small GTPase 2)
- PKLR (pyruvate kinase L/R)
- CTNNA1 (catenin alpha 1)
- SERPINB7 (serpin family B member 7)
- PPP1R3C (protein phosphatase 1 regulatory subunit 3C)
- TRIM5 (tripartite motif containing 5)
- ACVR1B (activin A receptor type 1B)
- IDH2 (isocitrate dehydrogenase (NADP(+)) 2)
- UBXN4 (UBX domain protein 4)
- TBXT (T-box transcription factor T)
- RFWD3 (ring finger and WD repeat domain 3)
- BBOX1 (gamma-butyrobetaine hydroxylase 1)
- CLCA2 (chloride channel accessory 2)
- UBA52 (ubiquitin A-52 residue ribosomal protein fusion product 1)
- HMGCS1 (3-hydroxy-3-methylglutaryl-CoA synthase 1)
- FABP3 (fatty acid binding protein 3)
- PDE7B (phosphodiesterase 7B)
- LDLR (low density lipoprotein receptor)
- ERG28 (ergosterol biosynthesis 28 homolog)
- CYP51A1 (cytochrome P450 family 51 subfamily A member 1)
- ACADSB (acyl-CoA dehydrogenase short/branched chain)
- AMFR (autocrine motility factor receptor)
- CYP2C18 (cytochrome P450 family 2 subfamily C member 18)
- MST1 (macrophage stimulating 1)
- QPRT (quinolinate phosphoribosyltransferase)
- PFKFB4 (6-phosphofructo-2-kinase/fructose-2,6-biphosphatase 4)
- SLC6A13 (solute carrier family 6 member 13)
- DHCR7 (7-dehydrocholesterol reductase)
- PDZK1 (PDZ domain containing 1)
- KLF7 (KLF transcription factor 7)
- SREBF2 (sterol regulatory element binding transcription factor 2)
- ZNF217 (zinc finger protein 217)
- CISH (cytokine inducible SH2 containing protein)
- NELFA (negative elongation factor complex member A)

Decreased expression (64):
- CCNB1 (cyclin B1)
- NPTXR (neuronal pentraxin receptor)
- UTP3 (UTP3 small subunit processome component)
- TNFRSF21 (TNF receptor superfamily member 21)
- GRK3 (G protein-coupled receptor kinase 3)
- ACTL6A (actin like 6A)
- PYGL (glycogen phosphorylase L)
- UGT2B17 (UDP glucuronosyltransferase family 2 member B17)
- CHFR (checkpoint with forkhead and ring finger domains)
- PKNOX2 (PBX/knotted 1 homeobox 2)
- COG2 (component of oligomeric golgi complex 2)
- ADORA3 (adenosine A3 receptor)
- BCL2A1 (BCL2 related protein A1)
- TDRD3 (tudor domain containing 3)
- MARCKS (myristoylated alanine rich protein kinase C substrate)
- ZNF529 (zinc finger protein 529)
- TYW2 (tRNA wybutosine-synthesizing protein 2)
- PTGDR (prostaglandin D2 receptor)
- GPR65 (G protein-coupled receptor 65)
- DNAJC9 (DnaJ heat shock protein family (Hsp40) member C9)
- PTTG1 (PTTG1 regulator of sister chromatid separation, securin)
- MRPS16 (mitochondrial ribosomal protein S16)
- GTPBP4 (GTP binding protein 4)
- FPR1 (formyl peptide receptor 1)
- CDH17 (cadherin 17)
- LCK (LCK proto-oncogene, Src family tyrosine kinase)
- CMTR1 (cap methyltransferase 1)
- DDX11 (DEAD/H-box helicase 11)
- FCER1G (Fc epsilon receptor Ig)
- FCGR3B (Fc gamma receptor IIIb)
- TNFRSF1B (TNF receptor superfamily member 1B)
- EIPR1 (EARP complex and GARP complex interacting protein 1)
- WNT2 (Wnt family member 2)
- DNAL4 (dynein axonemal light chain 4)
- GYG2 (glycogenin 2)
- NDST2 (N-deacetylase and N-sulfotransferase 2)
- XIC (X chromosome inactivation center)
- SLC17A7 (solute carrier family 17 member 7)
- CD14 (CD14 molecule)
- CD101 (CD101 molecule)
- PCSK2 (proprotein convertase subtilisin/kexin type 2)
- RAD17 (RAD17 checkpoint clamp loader component)
- STX17 (syntaxin 17)
- CDKN3 (cyclin dependent kinase inhibitor 3)
- DIMT1 (DIM1 rRNA methyltransferase and ribosome maturation factor)
- EDA (ectodysplasin A)
- BSN (bassoon presynaptic cytomatrix protein)
- C3AR1 (complement C3a receptor 1)
- BMP7 (bone morphogenetic protein 7)
- MPPED1 (metallophosphoesterase domain containing 1)
- CLDN7 (claudin 7)
- SCGN (secretagogin, EF-hand calcium binding protein)
- TASOR2 (transcription activation suppressor family member 2)
- NFKBIE (NFKB inhibitor epsilon)
- NELL2 (neural EGFL like 2)
- PFN2 (profilin 2)
- NSUN5 (NOP2/Sun RNA methyltransferase 5)
- PLGRKT (plasminogen receptor with a C-terminal lysine)
- CD163 (CD163 molecule)
- C5AR1 (complement C5a receptor 1)
- FGR (FGR proto-oncogene, Src family tyrosine kinase)
- PPP3CB (protein phosphatase 3 catalytic subunit beta)
- PIK3CA (phosphatidylinositol-4,5-bisphosphate 3-kinase catalytic subunit alpha)
- DUSP2 (dual specificity phosphatase 2)
